Set: MIR140_Silencing_GDS3462_574_mouse_C3H10T1/2 fibroblast cell line
Species: Mus musculus (genes given as human orthologs)
Database: Harmonizome dataset GEO Signatures of Differentially Expressed Genes for Gene Perturbations
Study: GDS3462
Link: http://www.ncbi.nlm.nih.gov/geo/query/acc.cgi?acc=GDS3462
Set type: gene perturbation
Association: gene-gene associations by differential expression of gene A following perturbation of gene B
Measurement: gene expression by microarray

Increased expression (227):
C1QL2 SLC25A33 FOS PLEKHN1 CGA PDZRN4 PRR9 TMEM212 NET1 FLVCR1 GC NAPSA PCSK5 PITX3 PPARGC1B SLC7A8 CCT5 E2F3 SUN5 SLC25A26 SLC18A2 CLSTN3 CHM GRM3 NPY5R
SACK1F MANF IGIP CLPS SLC27A5 ZMYND15 BCL9L CBX8 ADAM7 FUT7 EFHC1 P3H4 RRAGC TATDN2 SACK1G CDH22 ZFP62 FAM3A GALNT14 UFC1 RNF38 ZNF563 STXBP5L HPDL WDR27
SFRP2 RNPEP TRAM1 P2RX4 SLC22A25 SECTM1 NADK2 MFSD2A TEPSIN CRYBG2 YIF1A MYCBP2 IL15 RAC1 PFDN6 PRKD2 ALOX12B FRA10AC1 FRRS1 HIGD2A MAP3K5 ADAM28 CLDN14 CCND1 CENPL
RGS8 STK3 ARID3A DMRT2 MIXL1 FLNA PACS1 IGF2BP1 PDCD10 NDUFB4 PCIF1 NLRC3 KRT24 DENND5A GGT1 EXTL3 PPM1M CYP2F1 BMP1 DEPDC7 DEPDC1 S1PR3 MSRB2 NUP214 LYRM1
PKN1 CFP ZNF146 WDR55 SLC16A2 LSR SEPTIN10 CRACR2B EVA1C AASS TRAPPC2L PGP THEMIS TMEM88 KEL NCAM1 MSH4 TULP2 SETD4 P2RY13 BACE2 GRAP2 ANKRD13B SCHIP1 GTF3A
VIL1 CACNA2D1 CRMP1 TYW2 STAT3 CACNA2D4 NADSYN1 ZBTB12 RABGAP1L KIF12 DYM DSE TRAP1 POLR2F EED COQ9 SCG2 CDC14B MYO16 TRIM69 SCYL2 RNF7 CHAD SRP54 CFI
GPD2 AP1S2 TAS1R3 PIM3 HOMEZ FAM117A GNAT2 PELP1 CD8B APOBEC4 HAUS6 ZYG11A CLEC2L SEMA5B MRPS7 CD164 NAV2 CUL5 DHX35 CENPB NUTM1 HTR2C SAMM50 BOLA3 AMN
USP12 PBLD BCAT1 PDCD1LG2 IFIT1B UHMK1 ZNF780A ANGPTL3 NEB PPP1R14A DNAAF6 ADRB2 KRT18 CABP7 ASIP CA14 ARHGAP23 ZSCAN20 GHRL SMC2 FCRLA B4GALNT1 TBC1D20 KCTD9 ZNF296
PTBP1 MPP4 SCN1B MRGPRE XRN1 UBE2A B3GALNT2 MPV17L2 FSTL4 RNF149 ZNF551 NFYC EID3 TLCD2 MYLIP DMBT1 RPGR SLC26A5 TPTE2 CTNNBIP1 TMEM130 POLA2 FXYD4 EHHADH LMCD1
CDK6 COQ2

Decreased expression (238):
AADAT, ABHD16B, ABL2, ACAT1, ACOT8, ADGRB1, ADGRD1, AGRP, AMELY, ANKRD52, ANTKMT, AS3MT, B3GNT3, BAIAP3, BARD1, BCL2L12, BIN3, BIRC7, BLM, BRINP2, BRIX1, BTBD18, BTG4, CAPN9, CAPNS2,
CARD14, CCDC54, CCDC81, CCDC88B, CCL3L3, CD3G, CELF5, CFAP263, CHRNB1, CKS2, CLDN5, CLEC4M, CLIC5, CMBL, CNN2, COLGALT1, COPS7A, COQ8A, CPB1, CRABP1, CSPG5, CWC15, CYP17A1, CYSLTR1, DAGLA,
DBH, DCDC2C, DCHS1, DIP2C, DLG3, DMKN, DNPEP, DPH1, EGF, EGFL6, EIF3J, ELAVL3, ELMO3, ENTPD1, EPX, ESAM, ESRP1, FAM149B1, FAM221B, FAM81B, FAM90A1, FBP1, FBXO33, FEZF1, FGB,
FGF11, FGFBP1, FKBP2, FMO1, FOXD2, FOXRED1, FRMD3, GDF9, GGACT, GJB5, GLIPR2, GPR179, GPR22, GPR3, GREB1L, GRK4, GSTM4, H1-6, HACD2, HERC2, HID1, HMGCLL1, HMX2, HPCA, HPN,
IDH2, IDH3G, IDUA, IFI35, IGSF6, IL9, ILDR1, ISLR2, JAZF1, KANK4, KCNH8, KRT39, LAMB3, LCN12, LHB, LHFPL6, LIPA, LOC389895, LRRC36, LUM, LYSMD1, MACC1, MAP3K8, MAPK11, MAS1,
MDFI, MEX3C, MMP3, MORC2, MPP7, MRM3, MRPS18A, MRPS26, MSLN, MYO1H, MYORG, NCKAP1L, NME1, NOP56, NR4A3, NR5A1, NTF4, NTN5, OR2C1, OR51B6, OR5P3, PADI6, PAPLN, PDZD9, PIK3R3,
PIKFYVE, PIWIL1, PLAC8L1, PLEKHD1, PLLP, PLPP5, PNMA1, POPDC3, PPP1R15A, PRDM15, PRICKLE2, PRKAB1, PRPF4, PRPSAP1, PRSS35, PTGR3, PTX4, PXMP2, RASSF9, RBM45, REL, RFTN1, RGR, RIPK4, RPL13,
RPS6KA4, RTL3, SELPLG, SEM1, SHROOM1, SLC20A2, SLC27A3, SLC29A2, SLC29A3, SLC2A12, SLC2A8, SLC43A1, SLC4A5, SLC6A3, SOX15, SOX17, SPINT2, SPRTN, SSTR2, SSTR5, ST13, ST14, ST6GALNAC2, STX7, SULF2,
SUN1, SUSD2, SUV39H1, SYAP1, SYBU, SYCE1L, TAFA1, TAFA3, TECRL, TEKT3, THRSP, TIPE2, TLR1, TMEM181, TMEM256, TMEM72, TMOD1, TNS4, TRAF3IP3, TRAPPC8, TRARG1, TRPC3, TSG101, TSHB, UBR4,
UNC5D, UQCR11, USP5, USP8, VRK1, WDR76, XPNPEP2, YAE1, YPEL4, ZDBF2, ZDHHC23, ZFP37, ZNF726
